CPC007 PC3 24H-BRD-K84203638-10.0
Homo sapiens, Enrichr library LINCS L1000 Chem Pert

Set type: genes differentially expressed after treatment with a drug or compound
Resource: https://clue.io/

Up-regulated or higher (72):
ADAMTS8 ADH5 ADRA2A ADRA2B APOE ARHGAP19 ARHGAP35 ARHGEF6 BCL7C CACNG4 CACNG5 COCH CTBP2 CYP2R1 DCAF11 DPYSL4 EDEM3 EHD2 EN1 ENDOU EPS15 ERG28 FN1 GM2A GTF2E2
HTR5A HUS1 IDH3B IGF2R IL22RA1 IQCH ITGBL1 JPT2 KAT7 KCNK5 KHDRBS3 KIF18B LHFPL6 LIMCH1 LOC100507619 LOX LOXL2 MAU2 NEU2 NOS2 NOX4 NPAS2 NPR2 NPTN NPY
NRXN2 OTOF PATJ PIGF PNLIPRP2 PNP PPIB PRY PTPN13 PTPRF RAD50 RFX1 TAF1A TAF6 TBC1D1 TCF12 TM4SF1 TNFAIP8 UBAP2L WASHC3 WFDC8 ZFAND5

Down-regulated or lower (108):
PSME2, ADAM17, UBE3C, ACSBG1, MIF, FASTKD2, BMP7, ICA1, DHX9, CCDC106, DOT1L, NUP133, CD86, HPRT1, ATPAF2, DGKA, FAM13A, CDX4, LYRM1, E2F4, LSR, FAR2, CD47, EMC9, ATP6V1D,
TPD52L2, BTBD7, JMJD6, CD3E, FNDC3A, RAB11B, ASAP3, CLCN6, ABHD17A, HTRA1, NFKB2, C2, NPRL2, CASP3, ASB1, ZMIZ1, CCL18, BAX, HK2, GPRC5B, ARPP19, DHX29, AQP5, DHRS2, VAMP1,
TCEA2, AKT3, FBN2, EIF4A1, CD33, FABP7, PAFAH1B3, QTMAN, HIKESHI, RFC2, BCHE, ZMYM2, ARHGAP25, ZNF862, BDH2, CALM3, CDC42BPA, HNRNPH2, CCDC40, CHIC2, CEP83, RBM6, GGNBP2, DYNC2LI1, ALDH4A1,
PYGL, CLIC4, GATA2, CAPZB, CPEB1, CENPM, TXNL4B, CLUL1, SLC25A14, FANCI, CEACAM5, ARNT, CYB561D2, FCMR, ARF1, NRIP1, RETREG2, COASY, AMIGO2, ACTN4, HACD3, TP53, CADM1, COG7, ELAVL1,
CPNE6, APBB2, KXD1, FERMT2, HNRNPH3, BMP1, FN3K, ESRRA
